# Reversine

Organism: Homo sapiens
Source: Harmonizome dataset DeepCoverMOA Drug Mechanisms of Action
Set type: drug perturbation
Association: gene-small molecule associations by differential expression of gene following small molecule perturbation
Measurement: protein expression by mass spectrometry

A member of the class of purines that is 9H-purine in which the hydrogens at positions 2 and 6 are replaced by a [4-(morpholin-4-yl)phenyl]nitrilo group and a cyclohexylamino group, respectively. (Chemical Entities of Biological Interest Ontology, CHEBI_70723)

High expression (100):
NDFIP1, APOB, TMEM59, PAH, LAPTM4A, LRP10, ITM2C, NDFIP2, IFNGR1, ITM2B, CEMIP, PDCD4, NBR1, NCOA4, APLP2, TNFRSF21, RNF149, ALDH3B1, APOE, CYP24A1, SERPINE1, IL13RA1, SLC26A11, ACVR1B, F5,
SPINT2, APP, FGB, AREG, ERBB3, ABCA3, TSPAN3, SERINC5, TAX1BP1, CTSL, SZT2, CD63, SERINC1, PTPRS, SLC38A2, TRIM2, TTC14, SERINC3, LMBRD1, GINM1, NR3C1, H2AC18, LRP11, FHIT, PBXIP1,
TFDP2, LTBP3, SCN11A, NPDC1, F10, GRN, PSAP, RBL2, TM7SF3, EVPL, ADGRG6, TMEM248, CLDND1, MEGF6, SLC17A5, CLDN3, SQSTM1, SLC49A4, BMPR1A, SLC43A2, SH3BGRL2, MDM2, NR4A1, UGCG, TACSTD2,
SEMA3C, TNFSF9, TMEM200A, IFITM3, HGFAC, FAT1, CRIM1, CHST7, NR1D1, FZD2, FN1, SEMA4G, TMC4, MMP14, DDR1, PLEKHB1, PIP, CSNK1G3, TJP3, TNFRSF10B, PCMTD2, RNF167, TBX3, CMTM4, F13A1

Low expression (100):
ZSCAN32, ANKRD24, NGFR, CCNF, PARP8, APLP1, JUN, KMT2B, GAS2L3, CDKN3, DUOX1, SYCP1, TK1, ODC1, RRM2, CDC20, STIL, RAD54L, TRAIP, ANLN, BUB1, CDCA5, TROAP, TPX2, GMNN,
NET1, UBE2S, SMTN, AEN, SACK1D, RAD51, DLGAP5, DHRS2, HMMR, KIF11, E2F7, CCNA2, WDR76, CCN3, PCLAF, GCH1, CDC6, ASPM, KPNA2, CLSPN, RNF115, PRR11, MYBL2, FBXO5, FOXM1,
SGO2, DBF4, KIF2C, MCM10, INO80D, PLK1, SHCBP1, CKAP2L, PIMREG, INCENP, DNAH14, AURKB, CCNE2, CKAP2, TOP2A, SNX29, TACC3, TTK, CDC7, USP37, KIF22, ARHGAP19, NUSAP1, PIEZO2, PRC1,
DEPDC1, GPSM2, FBXO44, AEBP2, CCNB1, CDCA2, SAPCD2, CAPN6, ESCO2, EXO1, MRFAP1, ATAD2, CCND3, CCNB2, CENPF, CCNA1, AURKA, BUB1B, DTL, SPDL1, PTTG1, ARHGAP11A, MELK, KIF18B, GTSE1

Link: https://pubchem.ncbi.nlm.nih.gov/compound/210332
